# lumicolchicine-3254

Organism: Homo sapiens
Source: Harmonizome dataset CMAP Signatures of Differentially Expressed Genes for Small Molecules
Set type: small molecule perturbation
Association: gene-small molecule associations by differential expression of gene following small molecule perturbation
Measurement: gene expression by microarray

Increased expression (96):
AAGAB ACVR1B AGO4 AKR1C1 AP1S1 AP2B1 ARHGEF28 ARNT ART1 ASB1 ASPH B3GNT4 BORCS6 C3 CALB1 CAMTA2 CASP1 CCDC85C CDC25A CDIP1 CENPO CHRNB2 CST4 CYTH1 DICER1
DLK2 DNAAF1 ECE1 EDRF1 ERP44 ETV5 EWSR1 FAM120C FBXL7 FCMR FHIT FRMD4B FSCN1 GK HERC5 HIPK2 HPS1 ITGB1 ITPR1 JPT2 KCTD17 LONRF3 LTBP4 MAGEA5P MAPK14
MATK MDM2 MDM4 MED28 MOCS1 MST1L MYB MYL4 NGDN NR4A1 OR7A5 PAIP2B PDE3B PDPR PIP5K1A PLCD1 PLTP PNRC1 POM121L2 PPFIBP2 RAB6A RAPGEF5 RBM19 RHEB RHOH
RPL10L RRBP1 S100A13 SEMA7A SH3BP2 SIM2 SLC35E2A SSBP3 STC1 STRA6 STRN3 SUGP1 SYNRG TMEM120B TMEM158 TMLHE TNFRSF4 TTC39A UBTD1 UTRN ZNF444

Decreased expression (97):
- ABHD18 (abhydrolase domain containing 18)
- ALOX12P2 (arachidonate 12-lipoxygenase pseudogene 2)
- ARHGDIG (Rho GDP dissociation inhibitor gamma)
- ARRB1 (arrestin beta 1)
- ATP8B1 (ATPase phospholipid transporting 8B1)
- BCAS1 (brain enriched myelin associated protein 1)
- BPGM (bisphosphoglycerate mutase)
- BTF3P12 (basic transcription factor 3 pseudogene 12)
- CALCOCO1 (calcium binding and coiled-coil domain 1)
- CCNO (cyclin O)
- CCZ1B (CCZ1B vacuolar protein trafficking and biogenesis associated)
- COL4A5 (collagen type IV alpha 5 chain)
- COQ4 (coenzyme Q4)
- CORO2A (coronin 2A)
- CSTA (cystatin A)
- DIP2A (DIP2 acetate--CoA ligase A)
- EFNA3 (ephrin A3)
- EHHADH (enoyl-CoA hydratase and 3-hydroxyacyl CoA dehydrogenase)
- ERCC4 (ERCC excision repair 4, endonuclease catalytic subunit)
- FAAH (fatty acid amide hydrolase)
- FAAP24 (FA core complex associated protein 24)
- FADS2 (fatty acid desaturase 2)
- FBXO22 (F-box protein 22)
- FBXW12 (F-box and WD repeat domain containing 12)
- FKBPL (FKBP prolyl isomerase like)
- FLRT3 (fibronectin leucine rich transmembrane protein 3)
- GINS4 (GINS complex subunit 4)
- GLI3 (GLI family zinc finger 3)
- GPX2 (glutathione peroxidase 2)
- GTF2I (general transcription factor IIi)
- GUSBP3 (GUSB pseudogene 3)
- HDAC11 (histone deacetylase 11)
- HOXC10 (homeobox C10)
- HPS6 (HPS6 biogenesis of lysosomal organelles complex 2 subunit 3)
- HSPA1L (heat shock protein family A (Hsp70) member 1 like)
- INF2 (inverted formin 2)
- KBTBD11 (kelch repeat and BTB domain containing 11)
- KCNMB4 (potassium calcium-activated channel subfamily M regulatory beta subunit 4)
- KDM5C (lysine demethylase 5C)
- KIAA0513 (KIAA0513)
- LAMA5 (laminin subunit alpha 5)
- LRRC37A2 (leucine rich repeat containing 37 member A2)
- LY6D (lymphocyte antigen 6 family member D)
- LYPD1 (LY6/PLAUR domain containing 1)
- MBOAT2 (membrane bound glycerophospholipid O-acyltransferase 2)
- MBTD1 (mbt domain containing 1)
- MC1R (melanocortin 1 receptor)
- METTL2B (methyltransferase 2B, tRNA N3-cytidine)
- MFAP2 (microfibril associated protein 2)
- NUDT18 (nudix hydrolase 18)
- OPA3 (outer mitochondrial membrane lipid metabolism regulator OPA3)
- OR7E47P (olfactory receptor family 7 subfamily E member 47 pseudogene)
- PARP16 (poly(ADP-ribose) polymerase family member 16)
- PCDHA9 (protocadherin alpha 9)
- PLA2G10 (phospholipase A2 group X)
- PLCB3 (phospholipase C beta 3)
- PLEKHF1 (pleckstrin homology and FYVE domain containing 1)
- PLEKHM2 (pleckstrin homology and RUN domain containing M2)
- PP14571
- PRICKLE3 (prickle planar cell polarity protein 3)
- PTDSS2 (phosphatidylserine synthase 2)
- RAC3 (Rac family small GTPase 3)
- RASSF1 (Ras association domain family member 1)
- RGP1 (RGP1 partner of RAB6A GEF complex)
- RWDD3 (RWD domain containing 3)
- SECTM1 (secreted and transmembrane 1)
- SLC12A9 (solute carrier family 12 member 9)
- SLC25A23 (solute carrier family 25 member 23)
- SLC35C1 (solute carrier family 35 member C1)
- SLC4A8 (solute carrier family 4 member 8)
- SLC8B1 (solute carrier family 8 member B1)
- SPRYD7 (SPRY domain containing 7)
- SSR3 (signal sequence receptor subunit 3)
- STAG3 (STAG3 cohesin complex component)
- STAG3L1 (STAG3 cohesin complex component like 1 (pseudogene))
- STAG3L4 (STAG3 cohesin complex component like 4 (pseudogene))
- SUZ12P1 (SUZ12 pseudogene 1)
- TAOK1 (TAO kinase 1)
- TDRD1 (tudor domain containing 1)
- TEAD1 (TEA domain transcription factor 1)
- TIMM50 (translocase of inner mitochondrial membrane 50)
- TLE5 (TLE family member 5, transcriptional modulator)
- TMEM209 (transmembrane protein 209)
- TMEM53 (transmembrane protein 53)
- TRMT2B (tRNA methyltransferase 2B)
- USB1 (U6 snRNA biogenesis phosphodiesterase 1)
- USP20 (ubiquitin specific peptidase 20)
- USP36 (ubiquitin specific peptidase 36)
- WDR76 (WD repeat domain 76)
- XRCC2 (X-ray repair cross complementing 2)
- ZFHX3 (zinc finger homeobox 3)
- ZNF141 (zinc finger protein 141)
- ZNF160 (zinc finger protein 160)
- ZNF282 (zinc finger protein 282)
- ZNF329 (zinc finger protein 329)
- ZNF652 (zinc finger protein 652)
- ZNF778 (zinc finger protein 778)
